Organism: Homo sapiens
Source: Harmonizome dataset Carcinogenome Chemical Perturbation Carcinogenicity Signatures
Set type: small molecule perturbation
Association: gene-small molecule perturbation associations by differential expression of gene following small molecule perturbation
Measurement: gene expression by L1000 assay

Increased expression (64):
CNPY3 FUT1 SUV39H1 EDEM1 ADGRE5 CASP2 DNAJB2 IPO13 IDE ARID5B HBB RTN2 HTRA1 HBA1 ACAA1 PPP1R13L NGB SSR3 GINS4 DRC4 CPSF4 PKN1 VGLL4 PACSIN3 ROBO3
PHKG1 SLC25A13 FRS3 SLC4A3 ZFR2 RUSC2 KIF17 RFC5 APOBEC2 AUNIP BYSL TNNI1 WDR76 TAF4B CKM GHR PSG7 MARCHF5 TPM3 XRCC3 CSTF2 AQP5 P3H3 CALB2 CPAP
PYGM CNTN2 CADM1 CHAC1 PPFIA4 KCNJ14 GNB1L CLDN11 S100A4 SLC4A1AP IRF2BP1 TNNT1 SLC12A8 CLK3

Decreased expression (39):
- RNF167 (ring finger protein 167)
- RPS5 (ribosomal protein S5)
- ENOPH1 (enolase-phosphatase 1)
- CIAPIN1 (cytokine induced apoptosis inhibitor 1)
- ATF5 (activating transcription factor 5)
- COG2 (component of oligomeric golgi complex 2)
- MSMO1 (methylsterol monooxygenase 1)
- COQ9 (coenzyme Q9)
- DECR1 (2,4-dienoyl-CoA reductase 1)
- MSRA (methionine sulfoxide reductase A)
- TMEM106B (transmembrane protein 106B)
- ADH5 (alcohol dehydrogenase 5 (class III), chi polypeptide)
- SLC9B2 (solute carrier family 9 member B2)
- CAPN2 (calpain 2)
- LRCH3 (leucine rich repeats and calponin homology domain containing 3)
- THAP11 (THAP domain containing 11)
- KRT14 (keratin 14)
- EYA1 (EYA transcriptional coactivator and phosphatase 1)
- CRTAP (cartilage associated protein)
- FBXO21 (F-box protein 21)
- PCCB (propionyl-CoA carboxylase subunit beta)
- GTF2E2 (general transcription factor IIE subunit 2)
- AP1AR (adaptor related protein complex 1 associated regulatory protein)
- DLL3 (delta like canonical Notch ligand 3)
- BCHE (butyrylcholinesterase)
- PLA2G12A (phospholipase A2 group XIIA)
- DNAJC15 (DnaJ heat shock protein family (Hsp40) member C15)
- ANKRA2 (ankyrin repeat family A member 2)
- REXO2 (RNA exonuclease 2)
- GAREM1 (GRB2 associated regulator of MAPK1 subtype 1)
- SEC31A (SEC31 homolog A, COPII component)
- CLCN3 (Cl-/H+ antiporter 3)
- CLOCK (clock circadian regulator)
- FADS2 (fatty acid desaturase 2)
- COG4 (component of oligomeric golgi complex 4)
- CASK (calcium/calmodulin dependent serine protein kinase)
- INTS12 (integrator complex subunit 12)
- SMAD5 (SMAD family member 5)
- KLHL27 (kelch like family member 27)

Gene list: CRCGN015_MCF10A.TP53.M_24H:P01
acedapsone 98.29 um perturbation at 24 h in MCF10A.TP53.M (Carcinogenome)
